# etilefrine

Organism: Homo sapiens
Source: DSigDB
Evidence: expression signature from Connectivity Map microarrays

Up in HL60 cells (22):
- AXL (AXL receptor tyrosine kinase)
- CD86 (CD86 molecule)
- CREM (cAMP responsive element modulator)
- DNAH17 (dynein axonemal heavy chain 17)
- DOCK4 (dedicator of cytokinesis 4)
- EPHA4 (EPH receptor A4)
- FTH1 (ferritin heavy chain 1)
- GNG11 (G protein subunit gamma 11)
- IL1B (interleukin 1 beta)
- IL24 (interleukin 24)
- KYNU (kynureninase)
- MICAL2 (microtubule associated monooxygenase, calponin and LIM domain containing 2)
- NR4A2 (nuclear receptor subfamily 4 group A member 2)
- NR4A3 (nuclear receptor subfamily 4 group A member 3)
- PHLDA1 (pleckstrin homology like domain family A member 1)
- PNOC (prepronociceptin)
- PPP1R16B (protein phosphatase 1 regulatory subunit 16B)
- SDC2 (syndecan 2)
- SH2D2A (SH2 domain containing 2A)
- SIPA1L1 (signal induced proliferation associated 1 like 1)
- THBS1 (thrombospondin 1)
- TMEM158 (transmembrane protein 158)

Down in PC3 cells (9):
- ADRB2 (adrenoceptor beta 2)
- CCN1 (cellular communication network factor 1)
- CCN2 (cellular communication network factor 2)
- G0S2 (G0/G1 switch 2)
- GBX2 (gastrulation brain homeobox 2)
- INHBB (inhibin subunit beta B)
- NPY1R (neuropeptide Y receptor Y1)
- PTX3 (pentraxin 3)
- SERPINE1 (serpin family E member 1)

Up in PC3 cells (38):
AKAP12 AQP3 ATF3 BCL2A1 C5 CD24 CD55 CEMIP CREM CTH CXCL2 DMBT1 DUSP1 EPAS1 GPRC5A HBEGF IL11 IL33R ISG20 ITPR1 KCTD12 LYPD3 MAP7 MUC5AC PDE4D
PITPNC1 PLA2G4A PTGES PTHLH PTP4A1 S100P SERPINB3 SLC7A5 SMOX STC1 TBL1X TFPI2 TGFB2
